GMEB2
Homo sapiens, Harmonizome dataset CM4AI KOLF21J CRISPRi Gene Perturbation Atlas

glucocorticoid modulatory element binding protein 2. This gene is a member of KDWK gene family. The product of this gene associates with GMEB1 protein, and the complex is essential for parvovirus DNA replication. Study of rat homolog implicates the role of this gene in modulation of transactivation by the glucocorticoid receptor bound to glucocorticoid response elements. This gene appears to use multiple polyadenylation sites. [provided by RefSeq, Jul 2008] (NCBI Entrez Gene Database, 26205)

Set type: gene perturbation
Association: gene-gene perturbation associations by differential expression of gene A following perturbation of gene B
Measurement: gene expression by RNA-seq

Increased expression (259):
CBLN3, SRMS, MYBPHL, PARP3, SLC5A7, OR1I1, GPR52, CTRC, XAF1, CYTIP, TXNDC2, SCGB3A1, SLC6A18, UPK3A, HLX, BBS5, THPO, IRF8, CLDN9, CFAP99, PCDHB12, MTNR1B, ERAS, WEE2, PLVAP,
LOX, BTC, TRIM10, TNFAIP3, SUSD2, POSTN, GADL1, GSG1, GNAT3, SLC28A3, LGI1, S100A1, LRRC63, SETSIP, TCAF2, CA1, GPR25, FGL2, OR2B6, PDZD9, GJB1, LMO2, LYVE1, FOLR2, MSC,
ASB10, CIITA, PBOV1, B3GNT8, APOBEC4, SPATA31G1, H3-5, MISP3, H2BC1, TMOD4, ARX, OTOF, GBP4, TNFRSF11B, ROPN1L, PNLIPRP1, SPRR2A, SMIM36, TAFA3, RNF227, TEKTL1, FAM240A, IRF2-DT, CIMAP1B, ZNF593OS,
SRARP, CTXND1, H4C14, SMIM43, TMEM270, CFAP157, SPRR2E, FMO3, GDF9, OR10AG1, TAS1R2, TIMD4, BLNK, SAA4, C7orf57, CDKN2A, GJD2, GJD4, SPDYE17, ASIC3, UGT2A1, KL, PKD2L1, MLN, RSPH4A,
ASB5, DOK7, SPATA25, OR51M1, FAM228A, ABO, ABCA9, GATA4, KCNT1, ATOH8, NLRC3, FGF17, CALHM1, TRPM5, PLET1, SPATA3, IFNE, SLC6A13, NELL1, XCR1, PPP1R3G, POU5F2, PSORS1C1, EMP1, AHSG,
GCSAML, OR52I2, RSPH10B, DEFB134, CHRM1, GOLGA6D, C18orf63, LCNL1, CLDN34, CLC, ACOX2, GP1BB, POF1B, TSPAN32, PDCD1, HCRT, CXCR5, SPATA31E1, S100Z, CARNS1, TIGD3, C2orf66, GOLGA6A, RAD9B, LMOD2,
BTBD16, PLA2G2A, PCDHAC2, EOMES, ARSH, TIE1, SLC22A6, NPY2R, TTC24, TEX29, FAM181A, ZNF835, MPP4, CHRNB3, FOXS1, ATP1A4, LGALS2, PRSS21, GPR149, NRIP2, GALNT5, NLRP9, PSTPIP1, LRRC15, UTS2R,
DLX6, AMPD1, AKR7A3, PITX3, RASGRF1, SPTA1, TSPAN19, CAPSL, R3HDML, ORM2, RDH16, BMP3, C17orf114, MYO3B, CPNE8, LDAH, FTSJ3, VDAC3, CDH12, C19orf25, VPS29, XDH, SYCE2, C1QTNF1, SARNP,
SEC11A, PRR11, OTUD5, MFAP2, LRRC31, KLF9, KLHL22, ADD2, PILRB, SYT16, GRB7, PDYN, ADAM12, CRYZL2P-SEC16B, SCGN, SERPINB5, NLRP10, PARP15, VDAC2, PIRT, S100PBP, MTFR1, ZNF580, DCTN2, WNK3,
KLHL25, SLC20A1, ACOT2, ORMDL3, MED11, PRMT3, TRIM6, SLC35B2, TMPRSS9, RPUSD1, ZNF850, TNFRSF10B, RIGI, LARGE2, RPS24, B3GALT4, ATP5F1B, EEPD1, RASGRF2, EFTUD2, CNDP2, SEPHS1, UBE2A, ZNF101, CDH8,
PFKL, GPN3, UBA1, CEP170B, WFDC2, CORIN, SLC17A7, MEX3A, AP3S1

Decreased expression (124):
- RPP25L (ribonuclease P/MRP subunit p25 like)
- C19orf38 (chromosome 19 open reading frame 38)
- TPH1 (tryptophan hydroxylase 1)
- CD34 (CD34 molecule)
- PEAR1 (platelet endothelial aggregation receptor 1)
- GABRB2 (gamma-aminobutyric acid type A receptor subunit beta2)
- PTPRB (protein tyrosine phosphatase receptor type B)
- TMEM179 (transmembrane protein 179)
- LAMP3 (lysosome associated membrane protein 3)
- CHAD (chondroadherin)
- LCP2 (lymphocyte cytosolic protein 2)
- PSORS1C2 (psoriasis susceptibility 1 candidate 2)
- ADIRF (adipogenesis regulatory factor)
- HIVEP3 (HIVEP zinc finger 3)
- DNAH2 (dynein axonemal heavy chain 2)
- FOLR1 (folate receptor alpha)
- VCX (variable charge X-linked)
- LRRC56 (leucine rich repeat containing 56)
- NOTUM (notum, palmitoleoyl-protein carboxylesterase)
- PTGER2 (prostaglandin E receptor 2)
- RPL3L (ribosomal protein L3 like)
- FSCN3 (fascin actin-bundling protein 3)
- LMO1 (LIM domain only 1)
- ANKRD18B (ankyrin repeat domain 18B)
- RGPD4 (RANBP2 like and GRIP domain containing 4)
- DPPA3 (developmental pluripotency associated 3)
- DCAF4L1 (DDB1 and CUL4 associated factor 4 like 1)
- S100A2 (S100 calcium binding protein A2)
- FAM167B (family with sequence similarity 167 member B)
- ORAI3 (ORAI calcium release-activated calcium modulator 3)
- ZNF471 (zinc finger protein 471)
- GPR34 (G protein-coupled receptor 34)
- SAPCD1 (suppressor APC domain containing 1)
- CAPN3 (calpain 3)
- TTBK1 (tau tubulin kinase 1)
- SQOR (sulfide quinone oxidoreductase)
- TMEM139 (transmembrane protein 139)
- MGAM (maltase-glucoamylase)
- HLA-G (major histocompatibility complex, class I, G)
- VIRMA (vir like m6A methyltransferase associated)
- C1QTNF12 (C1q and TNF related 12)
- CFAP61 (cilia and flagella associated protein 61)
- ALKAL1 (ALK and LTK ligand 1)
- STRC (stereocilin)
- GP1BA (glycoprotein Ib platelet subunit alpha)
- DLEC1 (DLEC1 cilia and flagella associated protein)
- BAIAP3 (BAI1 associated protein 3)
- PCDHGB6 (protocadherin gamma subfamily B, 6)
- CASP10 (caspase 10)
- FOXL2 (forkhead box L2)
- SGPL1 (sphingosine-1-phosphate lyase 1)
- H6PD (hexose-6-phosphate dehydrogenase/glucose 1-dehydrogenase)
- MRPL36 (mitochondrial ribosomal protein L36)
- PTPN2 (protein tyrosine phosphatase non-receptor type 2)
- TIGD6 (tigger transposable element derived 6)
- MAPK4 (mitogen-activated protein kinase 4)
- GRINA (glutamate ionotropic receptor NMDA type subunit associated protein 1)
- RFXANK (regulatory factor X associated ankyrin containing protein)
- SEMA4F (ssemaphorin 4F)
- TFR2 (transferrin receptor 2)
- DAAM1 (dishevelled associated activator of morphogenesis 1)
- COQ8A (coenzyme Q8A)
- LMBRD1 (LMBR1 domain containing 1)
- SYT14 (synaptotagmin 14)
- MT2A (metallothionein 2A)
- RANBP6 (RAN binding protein 6)
- C3 (complement C3)
- MAP3K14 (mitogen-activated protein kinase kinase kinase 14)
- RNF207 (ring finger protein 207)
- SMC6 (structural maintenance of chromosomes 6)
- ZNF506 (zinc finger protein 506)
- ALCAM (activated leukocyte cell adhesion molecule)
- SLC66A1 (solute carrier family 66 member 1)
- CBR4 (carbonyl reductase 4)
- RPUSD4 (RNA pseudouridine synthase D4)
- RUSF1 (RUS family member 1)
- NANOGP8 (Nanog homeobox retrogene P8)
- SPEG (striated muscle enriched protein kinase)
- EPB41L2 (erythrocyte membrane protein band 4.1 like 2)
- SLC22A4 (solute carrier family 22 member 4)
- RAB3IL1 (RAB3A interacting protein like 1)
- ALOX12 (arachidonate 12-lipoxygenase, 12S type)
- CCDC200 (coiled-coil domain containing 200)
- CALCOCO2 (calcium binding and coiled-coil domain 2)
- SUCLA2 (succinate-CoA ligase ADP-forming subunit beta)
- GLRX3 (glutaredoxin 3)
- RAI14 (retinoic acid induced 14)
- MMS22L (MMS22 like, DNA repair protein)
- CA3 (carbonic anhydrase 3)
- SIAH3 (siah E3 ubiquitin protein ligase family member 3)
- EME2 (essential meiotic structure-specific endonuclease subunit 2)
- SLC61A1 (solute carrier family 61 member 1)
- POLM (DNA polymerase mu)
- PCGF1 (polycomb group ring finger 1)
- ABI3 (ABI family member 3)
- CALHM6 (calcium homeostasis modulator family member 6)
- MICU2 (mitochondrial calcium uptake 2)
- SLC3A2 (solute carrier family 3 member 2)
- MACF1 (microtubule actin crosslinking factor 1)
- CYFIP1 (cytoplasmic FMR1 interacting protein 1)
- ALS2CL (ALS2 C-terminal like)
- THOC1 (THO complex subunit 1)
- LIN7C (lin-7 cell polarity scaffold C)
- UROD (uroporphyrinogen decarboxylase)
- SERP1 (stress associated endoplasmic reticulum protein 1)
- ATMIN (ATM interactor)
- CLGN (calmegin)
- CDC5L (cell division cycle 5 like)
- ANKEF1 (ankyrin repeat and EF-hand domain containing 1)
- QRICH1 (glutamine rich 1)
- LRP12 (LDL receptor related protein 12)
- GALNT2 (polypeptide N-acetylgalactosaminyltransferase 2)
- ZNF738 (zinc finger protein 738)
- OSBPL1A (oxysterol binding protein like 1A)
- COL23A1 (collagen type XXIII alpha 1 chain)
- HHIPL1 (HHIP like 1)
- MROH8 (maestro heat like repeat family member 8)
- SAMD14 (sterile alpha motif domain containing 14)
- KPNA3 (karyopherin subunit alpha 3)
- MED9 (mediator complex subunit 9)
- MEIS3 (Meis homeobox 3)
- ALS2 (alsin Rho guanine nucleotide exchange factor ALS2)
- TRIM33 (tripartite motif containing 33)
- PLIN3 (perilipin 3)
